CPC004 HT29 6H-mitomycin c-10.0
Homo sapiens, Enrichr library LINCS L1000 Chem Pert

Set type: genes differentially expressed after treatment with a drug or compound
Resource: https://clue.io/

Up-regulated or higher (56):
- ABCG4 (ATP binding cassette subfamily G member 4)
- AKAP9 (A-kinase anchoring protein 9)
- ALPK1 (alpha kinase 1)
- ANO10 (anoctamin 10)
- AP2S1 (adaptor related protein complex 2 subunit sigma 1)
- APOC4 (apolipoprotein C4)
- APOE (apolipoprotein E)
- ARMH3 (armadillo like helical domain containing 3)
- BCL7A (BAF chromatin remodeling complex subunit BCL7A)
- BMP1 (bone morphogenetic protein 1)
- BRCA2 (BRCA2 DNA repair associated)
- BTC (betacellulin)
- BTD (biotinidase)
- C11orf71 (chromosome 11 open reading frame 71)
- C6orf62 (chromosome 6 open reading frame 62)
- C8orf44 (chromosome 8 putative open reading frame 44)
- CASKIN2 (CASK interacting protein 2)
- CCDC91 (coiled-coil domain containing 91)
- CD84 (CD84 molecule)
- CDC40 (cell division cycle 40)
- CDC45 (cell division cycle 45)
- CNOT3 (CCR4-NOT transcription complex subunit 3)
- CNOT8 (CCR4-NOT transcription complex subunit 8)
- CRCT1 (cysteine rich C-terminal 1)
- DCLK1 (doublecortin like kinase 1)
- DDX28 (DEAD-box helicase 28)
- DDX31 (DEAD-box helicase 31)
- DHX30 (DExH-box helicase 30)
- DNAJC2 (DnaJ heat shock protein family (Hsp40) member C2)
- EDEM3 (ER degradation enhancing alpha-mannosidase like protein 3)
- ESS2 (ess-2 spliceosome associated protein)
- FAM120A (family with sequence similarity 120 member A)
- FAM131B (family with sequence similarity 131 member B)
- FGFR3 (fibroblast growth factor receptor 3)
- FN1 (fibronectin 1)
- FOLH1 (folate hydrolase 1)
- GHR (growth hormone receptor)
- GYG2 (glycogenin 2)
- GYPA (glycophorin A (MNS blood group))
- HAUS7 (HAUS augmin like complex subunit 7)
- HEBP1 (heme binding protein 1)
- HEMK1 (HemK methyltransferase 1, mitochondrial release factors N(5)-glutamine)
- HLF (HLF transcription factor, PAR bZIP family member)
- HLTF (helicase like transcription factor)
- IFI44L (interferon induced protein 44 like)
- ITGA10 (integrin subunit alpha 10)
- LPIN1 (lipin 1)
- NR4A2 (nuclear receptor subfamily 4 group A member 2)
- PTMA (prothymosin alpha)
- SEC22B (SEC22 homolog B, vesicle trafficking protein)
- SH3BP5 (SH3 domain binding protein 5)
- TM9SF3 (transmembrane 9 superfamily member 3)
- TRAPPC11 (trafficking protein particle complex subunit 11)
- UBE2C (ubiquitin conjugating enzyme E2 C)
- WWOX (WW domain containing oxidoreductase)
- ZNF132 (zinc finger protein 132)

Down-regulated or lower (61):
- ABCB8 (ATP binding cassette subfamily B member 8)
- ACADL (acyl-CoA dehydrogenase long chain)
- ACSF2 (acyl-CoA synthetase family member 2)
- ADK (adenosine kinase)
- AP3S2 (adaptor related protein complex 3 subunit sigma 2)
- CACNA1A (calcium voltage-gated channel subunit alpha1 A)
- CD163 (CD163 molecule)
- CD68 (CD68 molecule)
- CDC25B (cell division cycle 25B)
- CDC42EP2 (CDC42 effector protein 2)
- CIZ1 (CDKN1A interacting zinc finger protein 1)
- CLTA (clathrin light chain A)
- COL4A3 (collagen type IV alpha 3 chain)
- COPS8 (COP9 signalosome subunit 8)
- COQ8A (coenzyme Q8A)
- CR2 (complement C3d receptor 2)
- CRYZ (crystallin zeta)
- CSF1 (colony stimulating factor 1)
- CTSE (cathepsin E)
- CTTN (cortactin)
- CUL9 (cullin 9)
- DAXX (death domain associated protein)
- DDR2 (discoidin domain receptor tyrosine kinase 2)
- FCER2 (Fc epsilon receptor II)
- FDFT1 (farnesyl-diphosphate farnesyltransferase 1)
- FOXF1 (forkhead box F1)
- GATA2 (GATA binding protein 2)
- GFPT2 (glutamine--fructose-6-phosphate transaminase 2)
- GPER1 (G protein-coupled estrogen receptor 1)
- HAVCR1 (hepatitis A virus cellular receptor 1)
- HROB (homologous recombination factor with OB-fold)
- HSPB1 (heat shock protein family B (small) member 1)
- IFT74 (intraflagellar transport 74)
- IL4R (interleukin 4 receptor)
- IRS4 (insulin receptor substrate 4)
- ITIH3 (inter-alpha-trypsin inhibitor heavy chain 3)
- KLHL21 (kelch like family member 21)
- LRPAP1 (LDL receptor related protein associated protein 1)
- MSH6 (mutS homolog 6)
- NGRN (neugrin, neurite outgrowth associated)
- NPRL2 (NPR2 like, GATOR1 complex subunit)
- NQO2 (N-ribosyldihydronicotinamide:quinone dehydrogenase 2)
- NUP62 (nucleoporin 62)
- OXCT1 (3-oxoacid CoA-transferase 1)
- PCM1 (pericentriolar material 1)
- PKLR (pyruvate kinase L/R)
- PRR5 (proline rich 5)
- PSMD10 (proteasome 26S subunit, non-ATPase 10)
- RAC2 (Rac family small GTPase 2)
- RECK (reversion inducing cysteine rich protein with kazal motifs)
- RPN1 (ribophorin I)
- SGF29 (SAGA complex associated factor 29)
- SKA1 (spindle and kinetochore associated complex subunit 1)
- SKIC2 (SKI2 subunit of superkiller complex)
- SMNDC1 (survival motor neuron domain containing 1)
- SNHG20 (small nucleolar RNA host gene 20)
- SORBS3 (sorbin and SH3 domain containing 3)
- STAT1 (signal transducer and activator of transcription 1)
- STAT5B (signal transducer and activator of transcription 5B)
- TMCO1 (transmembrane and coiled-coil domains 1)
- XK (X-linked Kx blood group antigen, Kell and VPS13A binding protein)
